Set: RET.SYK CPC006 PC3 24H:BRD-K20285085-001-01-4:10
Species: Homo sapiens
Database: KEA3, L1000FWD kinase drug targets library
Content: genes that change under drugs that target the kinase (L1000)

Genes (473):
ABL1, ACADVL, ACKR3, ACP6, ACSL5, ACSM3, ADAM28, ADI1, ADRB2, AGR2, AGTR1, AJAP1, AKAP12, AKR1B1, AKR1B10, AKR1C1, AKR1C2, AKR1C3, AKT3, ALCAM, ALDH1A3, ALDH3B2, ALDOA, ANK3, ANKRD10,
APOC1, APOD, ARG1, ARMCX2, ASCL1, ASNS, ASPH, ATP1A1, ATP9A, AXL, AZGP1, AZU1, BAALC, BAD, BCL3, BCL6, BEX1, BEX4, BHMT, BIRC3, BSPRY, BST2, BTBD3, BTK, C5,
CA12, CA2, CADPS2, CALB1, CALD1, CAST, CAV1, CAV2, CAVIN1, CCDC92, CCN1, CCN2, CCND2, CCNE2, CD1C, CD40, CD52, CDC45, CDH2, CDKN1A, CDKN2A, CEACAM1, CEACAM6, CEBPG, CEP55,
CFB, CFLAR, CHAC1, CHL1, CHMP4A, CLEC11A, CLTB, CLU, CNN3, CNPY3, COBL, COL4A2, COL4A5, CORO1B, COTL1, COX7B, CP, CPD, CPE, CPT1A, CRIP1, CSRP2, CST3, CSTA, CTR9,
CTSA, CTSG, CTSH, CXCL2, CYP51A1, DDIT3, DDIT4, DEFB1, DENND2D, DEPTOR, DHRS2, DKK3, DLC1, DLK1, DNAJC12, DOK5, DPM3, DPT, DSE, DSG3, DST, DUOX2, DUSP4, DUSP6, DZIP1,
ECM1, EEF1A2, EFEMP1, EFHD1, EFHD2, EGFR, EGLN3, EGR3, EIF5A, ELAPOR1, ELF1, EMG1, ENOPH1, ENTPD1, EPCAM, EPHA3, EPHX1, ERBB2, ERBB3, EREG, ERMP1, ETS1, ETV1, F2RL1, F5,
FABP7, FADS3, FAM30A, FAM8A1, FAS, FASN, FCGR2B, FERMT2, FEZ1, FGF2, FGFBP1, FHL1, FLRT2, FN1, FOXA1, FOXO4, FPR3, FSD1, FST, FZD7, G0S2, G6PD, GABRE, GADD45B, GARS1,
GAS1, GAS6, GATA2, GBP2, GJA1, GLIPR1, GLS, GNG11, GPER1, GPR37, GPR87, GSN, GSTK1, H1-2, H2AC25, H2AC6, H2BC12, H2BC12L, H2BC21, H2BC5, H2BC6, H2BC7, H2BC8, H3C10, H4C8,
HAUS7, HBB, HCP5, HERPUD1, HES1, HLA-DPA1, HLA-DQA1, HLA-DQB1, HMG20B, HMGB2, HMGCS1, HMGCS2, HMOX1, HNRNPH3, HOXA10, HP, HPGD, HSPA8, ICAM2, ID2, ID3, IFI44, IFI44L, IFITM1, IFRD1,
IFRD2, IFT57, IGFBP3, IGFBP5, IGHM, IGL, IKZF1, IL1A, IL1R2, IL2RG, INHBA, INHBB, INSIG1, IQGAP2, ITGA2B, JAM3, KAT6B, KCMF1, KCNJ16, KCNN4, KCTD12, KLF6, KLHL7, KRT15, KRT5,
KRT6A, KRT6B, L1CAM, LCN2, LGALS1, LGALS3BP, LIMS1, LTB, LTF, LY75, MAFB, MAGED1, MAOA, MAP3K5, MAP7, MAPT, MARCKSL1, MARS1, MBOAT7, MCAM, MCUB, MDFIC, ME2, MECOM, MEF2C,
MEIS1, MEOX2, MFAP4, MFAP5, MGST2, MLPH, MME, MMP1, MMP11, MMP3, MOXD1, MS4A3, MSMO1, MSX1, MSX2, MTUS1, MUC1, MUC5B, MVP, MYB, MYBL1, MYBPC1, MYH10, NCAM1, NDRG1,
NEDD4L, NGRN, NHERF1, NIBAN1, NR1H3, NR2F1, NRG1, NXN, OAS2, OBSL1, ODC1, OGFRL1, OPN3, OXTR, P2RY14, P3H2, PAWR, PBX1, PBX3, PCDH7, PCK2, PCSK1N, PCSK6, PDZK1IP1, PEG10,
PENK, PFN2, PHLDA2, PHYH, PIK3C2B, PIK3R1, PIP, PIP5K1B, PKM, PLAAT4, PLAU, PLCB1, PLPP2, PNMA8A, PPBP, PPL, PPP1R3C, PPP2R5E, PRDX2, PRELP, PRG2, PROM1, PRSS21, PSAT1, PSIP1,
PSPH, PTGIS, PTGS2, PTPRO, PXMP2, QKI, RAB11FIP1, RAB13, RAB20, RAB40B, RAB4A, RABGAP1L, RAPGEF4, REEP1, REG1A, REG1B, RGS2, RIN2, RNASE1, RNASE2, RNASE3, RNF167, ROBO1, RPS6KA1, RRAD,
RTN2, S100A8, S100A9, S100P, SAMD4A, SCAND1, SCG5, SCGB1D2, SCGB2A1, SCGB2A2, SELENBP1, SELENOP, SELL, SERPINB1, SERPINB2, SERPINE1, SERPING1, SFRP4, SGCE, SH3BP4, SH3TC1, SLC12A2, SLC27A2, SLC2A5, SLC7A5,
SLCO4C1, SLPI, SMAD1, SMAD6, SMPDL3A, SMS, SMURF2, SNTB1, SOCS2, SOX4, SOX9, SPAG4, SPDEF, SPINK4, SPP1, SPRED2, SREBF1, ST3GAL5, STAR, STRAP, STX1A, SULF1, SYNE1, TACC1, TBC1D4,
TBC1D8, TCEAL2, TCF4, TCN1, TFAP2B, TFF1, TFPI, TFPI2, TGFA, TGFBI, THBS1, TIPARP, TMEM14B, TMEM164, TMPRSS4, TMSB15A, TMX4, TNFAIP3, TNFAIP8, TNFRSF11B, TNFRSF21, TNFSF10, TNNT1, TNS3, TOX,
TOX3, TPD52L1, TPM2, TPP1, TRIB1, TRIB2, TRIM2, TRPS1, TSC22D1, TSKU, TSPAN13, UBA1, UCHL1, UGCG, UPP1, VAT1, XIST, YWHAE, ZCCHC14, ZFP36L1, ZNF586, ZSCAN18, ZYX
